# GTF2B KD HUMAN GSE50588 CREEDSID GENE 2798 DOWN

Organism: Homo sapiens
Source: ChEA3 benchmark signatures
Content: genes that go down after a single transcription factor is knocked out, knocked down or overexpressed (GEO study)

Genes (270):
TP53 SERPINE2 SNHG1 NAT9 PON2 ARF3 AARS1 NRROS CASP6 NR2C1 GTF2B SLC4A5 RNF114 ENTPD5 FHL2 IFNA21 ZNF691 ITIH1 EXOC3 DGCR6 PANK1 SLC1A5 P3H4 DDX56 CDR2
PPP3CA PTRH2 MRPL47 SGK1 CMSS1 PIK3C2A SQSTM1 PLIN5 ABHD6 THBS3 USP24 ASS1 CMPK2 GADD45B RMND1 ERI1 CALML4 SHC1 ZNF282 MAL ASL SNUPN CUEDC2 ME2 MED19
SELENOM GAMT MTHFS PTGES3L-AARSD1 GMIP MAP7D3 LYPD6B N4BP2 YPEL3 CDK5RAP3 SCIN NEUROG2 EEF1B2 ZNF77 MIR155HG ZNF444 KDELR2 DMC1 MEF2D TIMMDC1 CDKN2AIP REPS1 DDIT3 APOBR TRPV2
NCK1 CHPT1 TIMM23 OSER1 HMBS HLA-DOA SHMT2 ZC3HAV1L PCMTD2 FERMT2 CEP170 POGLUT1 MIR450A1 UCHL1 PTP4A1 CLEC2D IFRD1 NIPSNAP1 SERINC3 TXK PRKRIP1 HRH1 RNFT1 TAF1D PRMT2
CD320 FBXO5 SMPD2 STRN3 TRUB2 NDRG1 XRN2 GPX7 PPOX CCDC125 PSTPIP1 TANK SLAMF7 CD151 CD55 BAIAP2L1 SNX8 ZNF326 BID ATP11C ZNF649 PLIN2 ACTA2 ZNF483 MATR3
PDP1 CD68 GNPDA1 NCALD AGMAT ZNF740 IMPDH2 BZW1 NTPCR INO80D INTS11 NTMT1 CARMIL1 CMTM3 TMBIM1 CFAP20 TNRC6B TOB1 PRRC1 S100A4 VAT1 SRSF3 TUFM CMBL ODAD3
RAB38 KYAT3 S100A10 BCAS4 ADI1 JUP RHOT2 MCM4 RPL8 CAV1 DCLRE1C NAP1L5 BCAR3 MRPS5 ATP1B1 PHF13 ACER3 TSC22D3 PSORS1C1 XIST GPAT3 IL27RA S100A14 CD27 UBL4A
SERGEF NOL8 MIR1909 KCNH6 CPEB2 NETO1 TMEM17 CNOT7 TMEM245 ITPR2 OCIAD2 LPAR5 PFDN2 GSDMA SS18 LDAF1 CBFA2T3 PNKP TRIM38 USP1 UNC13C AFMID PSIP1 UBE2NL PAIP1
ANXA11 FAF2 RPS15 CLIC6 FGD2 DTWD2 ABRAXAS1 RBPMS2 CRTC2 CTU1 SURF2 ANXA4 PPIB ESRRA PCDH18 PRKX SENP5 DDX51 CCT5 SPATA18 MAP1LC3B MUC12 BBS7 MYC TAB2
AIP DOCK6 HSPA1A KCTD17 ZNF226 PADI4 NLRP8 YY1 RNF113A HMOX1 TNFRSF13C YWHAE EAPP CCN2 COPRS PTOV1 ZNF2 IRAK2 ZNF679 ZNF652 INHBE HAUS2 LYAR IDI2 CD70
TRABD2A PLLP PPID LBR PLD1 TGS1 NSMCE3 SIGMAR1 ARHGAP1 SRRD G3BP1 TRAPPC2 LIPT1 BRI3BP KIAA0930 UBR5 CSTF2 HNRNPA3 SPC25 SNHG17
